Organism: Homo sapiens
Source: Enrichr library LINCS L1000 Chem Pert
Set type: genes differentially expressed after treatment with a drug or compound
Resource: https://clue.io/

Up-regulated or higher (12):
ADH5, CTF1, CTSL, DICER1, HSPH1, INF2, MELK, NBR1, NCR3, NOTCH1, PTK2B, XK

Down-regulated or lower (7):
FGA, CRLF1, GRM5, ADGRB3, CASP6, ECD, CCNC

Gene list: CPC006 HA1E 6H-BRD-K90826279-20.0
